# PSMD14

Organism: Homo sapiens
Source: CM4AI KOLF21J CRISPRi Gene Perturbation Atlas, Harmonizome

Up-regulated genes (50):
MXD3, ERCC6L, ANXA3, LRRN2, SYNPR, PRKD1, MBD4, MTR, PCDH15, RMDN2, CCSAP, MAP3K10, ORMDL3, ANAPC4, ZNF329, OSGEPL1, ACSM6, RNASEH2C, KANK3, RYBP, TM2D3, PSMD3, RIT2, PLEKHA1, NFS1,
SPHK2, ARG1, CATSPERG, NINJ1, ENPEP, AGBL3, RBIS, PHF19, RRAGB, B3GALT6, EIF5A2, SRPRA, ZNF202, COL21A1, MTSS1, GALK2, TWF1, SHB, TMEM243, SAMSN1, RRP1, PID1, MUTYH, MYO5A, SETD1B
